BRAT1
Homo sapiens, CM4AI KOLF21J CRISPRi Gene Perturbation Atlas, Harmonizome

Up-regulated genes (312):
ACAA2, ACAT1, ACP7, ACSM5, ACTG2, ADAM20, ADAM33, ADAMTS5, ADGRL4, ADH1A, AGBL5, AK1, AKR7A3, ALDH1A1, ALOX15, ANKRD7, APOA1, APOA2, ARHGAP30, ARHGAP40, ARSI, AVPR1B, B4GALNT1, BEAN1, BMP3,
BTC, BTNL3, C22orf31, C7orf78, CALHM1, CALR3, CAPN9, CATSPERD, CATSPERE, CCDC154, CCDC170, CCDC22, CCR1, CD164L2, CD300A, CD52, CD68, CD80, CD93, CDH17, CDH22, CDKL4, CEACAM19, CEACAM5, CEBPD,
CENPN, CFAP141, CFAP53, CFAP73, CHCHD2, CHGA, CIMAP1B, CLCN1, CLTCL1, CNPPD1, COPS3, COQ9, CORO6, CPA4, CRYBB2, CST6, CSTA, CTAGE9, CTXND1, CXCL14, CYP2F1, CYP3A43, DAND5, DCDC2B, DDX27,
DLK1, DMP1, DRGX, DSCAML1, DUOX2, ECE2, EDDM3A, EFHD1, ELF4, ELOVL7, EMP1, ENDOU, ENPP6, ENTPD2, EP300, ESRP1, F2RL2, FAM3D, FAM86B2, FAM9B, FBF1, FBXO40, FETUB, FNDC1, FNDC8,
FOXI2, FRMPD1, GABPA, GABRG1, GAD1, GALNT3, GALNT5, GATA4, GCSAM, GDNF, GFRA3, GFY, GGN, GHRHR, GJB2, GLB1L, GLIS1, GLRA3, GOLGA6B, GPX6, GRIA4, GRK7, GSTK1, H2BC11, H2BC12L,
H2BC4, H2BC7, HAL, HFM1, HLA-DMB, HM13, HMGB4, HPGD, HPR, IGIP, IGSF22, IL17C, IL18R1, IL1B, INPP5A, IQCN, ISLR, ITGA11, IZUMO1, JMY, KCNE1, KCNJ2, KCNK3, KCNMB1, KIF20B,
KLF1, KNG1, KRT222, LANCL3, LDHC, LGALS14, LGSN, LINC02798, LIPC, LOC124903317, LRRC24, LRRC63, LRRC73, LRRTM2, LY6G6D, LY6L, MBIP, MBOAT4, MFAP4, MISO1, MLC1, MMEL1, MMP13, MROH2A, MST1,
MSX2, MTDH, MUC22, MUCL3, MYBPC1, MYL6, MYOZ1, NACA2, NAF1, NANOS2, NGB, NHLRC1, NIBAN3, NOS3, NPB, NPIPA6, NPM2, NT5C1B, NTSR1, NUDT18, NXPE2, OR10A2, OR5B2, OR6B1, OR9Q1,
ORAI2, OTOF, P2RY6, PAG1, PARPBP, PAX4, PCDHB10, PCNT, PDF, PGA3, PGLYRP1, PLA2G12B, PLA2G3, POF1B, POLR2H, POMT1, POU4F3, PPM1K, PROZ, PRSS50, PRSS55, PTGER2, PTH1R, PTP4A2, PVRIG,
RAB2B, RABGGTA, RFTN2, RGS6, RNF227, ROBO2, ROS1, RPGRIP1, RSPO3, S100A4, S100Z, SCRG1, SEC13, SERINC1, SERPINA11, SH3GLB1, SHC2, SHOX, SIGLEC15, SLC15A5, SLC16A11, SLC28A3, SLC30A2, SLC35G5, SLC39A12,
SLC39A5, SLFN14, SMIM36, SMIM38, SMIM5, SMTNL1, SNX4, SP100, SPACA3, SPCS2, SPDYE3, SPEF2, SPG7, SPINK13, SPINK4, SPMAP2L, SRF, ST14, ST18, SYCP1, SYNGR4, TAFA2, TAS2R13, TAT, TBC1D28,
TBC1D3B, TEKT5, TENT2, TENT5D, THSD1, TIGD3, TIPRL, TLE6, TLR2, TMEM121, TMEM132D, TMEM40, TMLHE, TMPRSS3, TNFRSF11B, TNS4, TTC16, TUBB8, UBQLNL, UCKL1, UHRF1, UMODL1, VEGFD, VSTM1, VTCN1,
WDR64, WIPF1, ZAR1L, ZBED8, ZEB1, ZFYVE27, ZMAT1, ZNF212, ZNF461, ZNF491, ZNF492, ZNF519
